Organism: Mus musculus
Source: Enrichr library RNA-Seq Disease Gene and Drug Signatures from GEO
Set type: genes differentially expressed between conditions of a GEO RNA-seq study
Resource: http://www.ncbi.nlm.nih.gov/geo/

Up-regulated or higher (496):
Rps19, Epdr1, Maged1, Actr3, Ddx5, Hbp1, Ppib, Fndc3a, Ctnnal1, Epn2, Rps28, Ephx1, Tm9sf3, Dnajc10, Mindy1, Pcolce, Lbh, Pi15, Spon2, Sema3d, Peg3, Ptms, Srsf5, Rps29, Grem1,
Gja1, Eef1a1, AC149090, Calu, Npm1, Pdia6, Rps27, Sec61a1, Ca13, Mprip, Coro1b, Atp1b1, Anapc5, Nap1l1, Rcn1, Cd9, Hnrnpa3, Rpl36a, Ubc, Rnd3, BC005537, Klf6, Glul, Cdk4, Ptgfrn,
Rpl4, Asap1, Nfe2l2, Ywhae, Laptm4a, Rps23-ps1, Hspa8, Aebp1, Lrp1, Gm4332, Rpl23a, Csf1, Ywhaz, Sh3pxd2b, GM15662, Rpl26, Serpinf1, Eif4a1, Cap1, Ppp3ca, Abcc5, Shc1, Rps11, Arcn1, Rad23b,
Serp1, Cdkn1b, Ptma, Rack1, Ahnak, Gxylt2, C1s1, Rpl35a, Pdlim2, Nopchap1, Fam168b, Itpripl2, Dcn, Slc25a4, Aldh2, Ewsr1, Col6a3, Cxcl12, Brd2, Rpl11, Mob1a, Rpl21, Matr3, Eif4a2, Gm4631,
Mbnl1, Qsox1, Ppic, Ssr1, Ddx3x, Klf3, Lgals1, Morf4l2, Sdc4, Ctsb, Nono, Rpl8, Rplp0, S100a6, Ehd2, Rps23, Esd, Gnai2, Abl1, Paics, Nrp2, Rps26, Fn1, Tpt1-ps3, Nxf3,
Calm3, Sema5a, Nsa2, Rps5, Rps9, Kcnj2, Nudt4, Prkg2, Dnaja1, Rpl31-ps8, Cpe, Cfh, Ssr3, Rpl37, Gabarapl1, Gabarap, Ftl1, Rpsa, Npc2, Mtpn, Nedd4, Sf3b1, Actg1, Prrx1, Gm21092,
Rpl19, H3f3b, Cyb5b, Dynlt3, Gmds, Srsf3, Calr, Zcchc24, Sfxn3, Rpl3, Ctsl, Cttn, Col1a2, Eif3h, Gm15459, Rpl6, Cavin2, Prkd3, Rab14, Iqgap1, Rps15, Noct, Lars2, Copa, Ubap2l,
Vat1, Washc5, Caprin1, Tubb5, Aldh3a1, Cp, Rpl10a-ps1, Aqp5, Rplp2, Ephb6, Slc44a1, Slc48a1, Lasp1, Fstl1, Anxa2, Actr2, Rps2-ps10, Timp2, Pabpc1, Arf4, Rere, Hnrnpa2b1, Ywhab, Fam120a, Bgn,
Pdia3, Psap, Sdcbp, Pdgfrb, Calm2, Sdc1, Ndrg3, Zfand5, Anxa5, Gstm1, Snx5, Gm8113, Ank, Rpl10-ps3, Mmp14, Vasn, Tmem123, St13, Scpep1, Lima1, Ccdc50, Eef2, Fkbp9, Sat1, Pam,
Ryk, Epb41l1, Gpx8, Rps21, Uap1l1, Fosl2, Bpnt2, Rps18, Atp13a3, Eif2s3x, Rab1a, Snrnp70, Nek7, Ttc3, Cald1, Slc25a37, Sparc, Rsrp1, Rplp1, Gsn, Rbms1, Kpnb1, Canx, Hnrnpdl, Gm7536,
Rps6, Rab31, Rbm39, Anpep, Tcf4, Eif4g1, Marcks, Txndc5, Uba52rt, Zfp91, Adgra2, Kctd10, Lamp2, Ctdsp2, Acadm, Itgb1, Oxct1, Rpl3-ps1, Cnn2, Cbx3, Matn2, Fus, Hsp90b1, Hnrnpu, Fth1,
Pcdhgc3, Csde1, Prkar1a, Atp6-ps, Cnbp, Rps18-ps5, Setd7, Tpm4, Mt1, Rpl7, Srsf1, Cav1, Tef, Cxcl5, Sft2d2, Rps3, Cmtm3, Clic4, Rpl23, Rps20, Son, Grn, Rps8, Rps4x, Pcbp2,
Gm15772, Adcy6, Cenpb, Gulp1, Angpt1, Tgfbr2, Cers2, Tlr4, Ids, Tmem106b, Gm10163, Morf4l1, Dpysl3, Slc27a1, Vcam1, Srsf11, Cltc, P4hb, Trpm7, Rpl7a, Rpl37a, Sh3bgrl, Rps14, Arpc1b, Gm10123,
Rps10, Ghr, Gm5641, Mrfap1, H1f0, Zyx, Nptn, Rpl28-ps1, Nucb1, Lims1, Ppfibp1, Rps7, Thbs1, Loxl1, Srsf6, Angptl2, Rab2a, Ass1, Mt2, Tpt1, Fkbp10, Mxra8, Fgfr1, Srrm2, Spp1,
Ahcyl1, Hexd, Vcan, Cfl1, Pdpn, Tmbim6, Flna, Ddr2, Sec62, Arf3, Ppp1cb, Arhgdia, 9530068E07Rik, Eef1g, Lamp1, Pafah1b1, Ywhaq, Gdi2, Pacs2, Cbx6, Rps18-ps6, Dap, Hdlbp, Ap2m1, Sar1a,
Ddx17, Bmp1, Cdc50a, Rps3a2, Mmp2, Idh1, Btg1, Sh3kbp1, Ctnnd1, Eeig2, Eif4g2, Parva, Tns2, Rpl27a, Ogt, Capg, Prrc2a, Prdx4, Irs1, Ces1a, Vps35, Rps17, Mbtps1, Scd2, Tm4sf1,
Hsp90ab1, Arglu1, Rpl18a, Sord, Slc16a1, Ogn, Adamts1, Rpl10, Mgp, Atl3, Pik3r1, Tbl1x, Nr3c1, Snd1, Vim, Prdx1, Kirrel1, Naca, Sdc2, Rpl13, Cavin1, Igfbp4, Arpc5, Cbx5, Stmn2,
Col3a1, Rpl31, Ifitm2, AW549877, Hnrnpa1, Gas1, Eps8, Wls, Mapk3, Rbm3, S100a11, Hnrnph1, Spcs3, Tulp4, Pnisr, Tmem59, Eif4b, Slc38a2, Serpinh1, Plin2, Rps3a1, Lman1, Akr1a1, Rarg, Casp3,
Colec12, Cnot6, Plxnb2, Nmt2, Nfat5, Anxa1, Slc30a4, Gdi1, Col4a5, Gmfb, Calm1, S100a10, Phex, Slc5a3, Eef1b2, Rpl18, Gpx1, Nckap1, Hspa5, Hnrnpk, Itm2b, Gm15500, Col6a1, Rin2, Pkm,
Spag9, Lix1l, Mmd, Mrc2, Selenop, Olfml2b, Actb, Csrp1, Lox, Hnrnpf, Tcf25, Ttyh3, Ltbp3, Ldha, Lgals3, Gnai3, Maoa, Emp1, S100a4, Sqstm1, Bzw1

Down-regulated or lower (499):
Atp5mj 2310022B05Rik Micos13 Rtraf 3830403N18Rik Aamdc Aars1 Ablim3 Abracl Acat2 Aco2 Acot13 Acta1 Acta2 Actc1 Actg2 Actn3 Adamts4 Adcy7 Agrn Aif1l Akirin1 Akr1b1 Aldoa Angpt4
Ank1 Ankrd1 Anxa11 Anxa6 Apol9a Apol9b Apoo Arhgap29 Arhgef2 Arl6ip5 Asb5 Asns Atox1 Atp1a1 Atp2a1 Atp2a2 Atp5f1d Atp5f1e Atp5mc1 Atp5mc3 Atp5me Atp5mf Atp5mg Atp5mk Atp5pb
Atp5pd Atp5po Atp6v0b Atp6v1g1 Avpi1 B2m Baiap2l1 Bbip1 BC051019 Bicd2 Bin1 Bnip3 Brk1 Bst2 Bud31 C1qbp C1qtnf3 Cacna1s Cacnb1 Cacng1 Camk2a Casq2 Cavin4 Ccdc134 Ccdc141
Ccl2 Ccl7 Ccl8 Ccn4 Ccnd3 Cd200 Cd82 Cdh15 Cdh2 Cdkn1a Cdv3 Cfl2 Chchd1 Chchd2 Chrna1 Chrnb1 Chrnd Chrng Ckb Ckm Clec2d Cnih1 Col12a1 Col1a1 Col5a2
Commd2 Coro6 Cox17 Cox4i1 Cox5b Cox6b1 Cox6c Cox7a2 Cox7b Cox7c Coxfa4 Cplx2 Crip2 Cript Crls1 Cryab Ctsd Cycs Daam2 Dab2ip Dag1 Dapk2 Dbi Dcakd Dclk1
Dennd2b Des Dgkd Dhcr24 Dlgap4 Dmpk Dnajb5 Dnajc15 Dusp3 Dynap Dynll1 Dynlrb1 E2f2 Ebp Ehbp1l1 Ehd4 Eif2s2 Eif4e2 Eloc Enah Eno1 Eno1b Eno3 Ephb2 Fads3
Fam171a2 Fam53b Fbxo32 Fdft1 Fdps Fgd3 Fgf21 Fhl1 Flnc Fndc5 Focad Fyn Gars1 Gatm Ghitm Gm10053 Erhrt-ps Gm10177 Gm10221 Gm10240 Gm10275 Gm12481 Gm13370 Gm13394 Gm13835
Rpl35rt Mtrnr2l7 Gm29216 Ndufb4c Gm4294 Rps7-ps3 Mymx Gm7336 Gnas Gng10 Gpc1 Gprc5c Gpt2 Gpx4 Grpel1 Gtf2a2 Gys1 H2-K1 H2az1 H3f3a Hacd1 Hecw2 Hes6 Higd1a Hint1
Hjv Hras Hrc Hsp90aa1 Hspb2 Hspb8 Hspe1 Iars1 Idi1 Iffo1 Ifi202b Ifi27 Ifi27l2a Ifi44 Ifit1 Ifit3 Ifitm3 Igf2 Igf2bp2 Igfbp5 Immp1l Inppl1 Ip6k3 Irgm1 Isg15
Itga10 Itga7 Itgb1bp2 Jph2 Jpt1 Jsrp1 Klhl30 Klhl41 Klhl5 Lamtor5 Ldb3 Lgals3bp Lmod2 Lmod3 Lsp1 Lum Ly6e Macf1 Map1lc3a Map7d1 Mb Med31 Mef2a Mfap3l Mff
Micos10 Mif Mllt11 Mmp15 Mrpl14 Mrpl20 Mrpl33 Mrpl41 Mrpl53 Msi2 Msln Msmo1 mt-Atp6 mt-Atp8 mt-Co1 mt-Co2 mt-Co3 mt-Cytb mt-Nd1 mt-Nd2 mt-Nd3 mt-Nd4 mt-Nd4l mt-Nd5 mt-Nd6
Mthfd2 Mtss2 Mustn1 Mvd Mx2 Mybph Myh3 Myl1 Mylpf Myl12a Myl4 Myl6b Myl9 Mymk Myo10 Myo1c Myod1 Myog Myom1 Myom2 Myoz2 Mzt1 Nav2 Ncam1 Ndrg2
Ndrg4 Ndufa11 Ndufa7 Ndufb5 Ndufb6 Ndufb9 Ndufc1 Ndufs4 Ndufs6 Ndufv3 Neb Nes Neurl1a Nexn Nfe2l1 Nme2 Nop10 Npnt Nsdhl Nt5dc2 Oas2 Oasl2 Obsl1 Odc1 Olfm1
Ost4 Otog Pbxip1 Pcyt2 Pdcd10 Pde7a Pdlim7 Pea15a Pex19 Pfdn5 Pfkm Pfn1 Pgm5 Phgdh Pigp Pkia Pkig Plaat3 Pmepa1 Polr2k Popdc1 Popdc3 Porcn Ppfia4 Ppia
Prkag3 Prkx Prl2c2 Psma3 Psma5 Psma6 Psma7 Psmb2 Psmd8 Ptgds Pygm Ran Rapsn Rbm38 Reep5 Rflnb Rnf11 Rnf128 Rpl13a Rpl17 Rpl27-ps3 Rpl30 Rpl32 Rpl34 Rpl34-ps1
Rpl35 Rpl36 Rpl41 Rpl9 Rps12-ps3 Rps13 Rps15a Rps16 Rps24 Rps25 Rps27a Rps27l Rps6-ps4 Rrm2 Rtn2 Rtp4 Ryr1 Samd4 Sar1b Scd1 Scx Serf1 Serf2 Sertad4 Sgcg
Sh3glb1 Sh3pxd2a Shmt2 Slc25a5 Slc29a1 Slc44a2 Slc6a6 Slc7a5 Slirp Smpx Smyd1 Snrpe Snrpg Sorbs2 Sorcs2 Spcs1 Sprr1a Sprr2k Srl Srp14 Ssr4 Stat1 Stat2 Stip1 Stk17b
Styxl2 Sumo1 Svbp Svil Synpo2l Tagln Tapbp Tbca Tbx15 Tceal7 Tead4 Tecr Tgtp2 Timm8b Tm2d1 Tma7 Tmem109 Tmem126a Tmem132a Tmem14c Tmem182 Tmem256 Tmem38a Tmem38b Tmem70
Tmem9 Tmpo Tmsb10 Tmsb4x Tnfrsf12a Tnnc1 Tnnc2 Tnni1 Tnni2 Tnnt1 Tnnt2 Tnnt3 Tomm20 Tomm5 Tomm7 Tor3a Tpi1 Tpm1 Tpm2 Traf4 Trim55 Trim72 Trp53inp2 Tspan9 Ttn
Tuba1a Tuba1b Tuba4a Tubb2b Tubb6 Txn1 Uba3 Ube2v2 Ugcg Ugp2 Unc45b Uqcc2 Uqcr10 Uqcrb Uqcrfs1 Uqcrq Vamp5 Vmp1 Xaf1 Xirp1 Ybx3 Ywhag Zbp1 Zbtb18

Gene set: MEF2 Skeletal muscle (C2C12 Myoblast) Silencing GSE61205
Study: GSE61205
